R3HCC1
Homo sapiens, CM4AI KOLF21J CRISPRi Gene Perturbation Atlas, Harmonizome

Up-regulated genes (270):
DIRAS3, S100A2, SCN10A, TMPPE, IL17REL, RAX, IL12RB2, IDO1, CENPX, YIPF7, CDC14C, ABCA4, CAPN14, BCO2, TM4SF1, CCR6, RUMY3, SLC37A1, SYCP2, TSSK3, DSP, RAB42, CCL27, CLDN22, TMPRSS7,
TET1, SLC1A6, HEY1, BFSP2, WFDC2, TMEM45B, STX5, LTB, CEACAM16, RHOT2, DGAT2L6, COA5, STOML1, PTGDR, ZNF79, TGM2, MAB21L2, STK16, RUSC2, PDF, ZNF385B, CDK19, FAT1, PCDHGA2, TSPAN1,
HUS1B, UFC1, SDR16C5, SMYD1, DRC7, OR2D3, GBX1, LGALS2, PCDHA1, CCDC42, LRRD1, SKAP1, EOMES, IMP3, PDYN, SPOCK2, NUTM2A, SPO11, H2BW2, RNF112, GBX2, ANGPTL2, DYDC1, IFITM5, CCDC88A,
PLVAP, SHKBP1, PKN1, SPINK7, LILRB3, GCK, EZHIP, C11orf97, C17orf113, SLC29A2, TSSK4, CFI, ANKRD60, SIX5, BMS1, ARMS2, GLI2, PLA2G4D, DRC5, FTH1, TNFRSF11A, ECI1, P2RX7, LGALS4, ECEL1,
ANXA13, SAYSD1, MEIS1, RAI2, TLDC2, EMP1, GPR52, GP1BB, ABCF1, CRYAB, S100G, POSTN, BEST3, GMFG, CFAP100, NPIPB9, NUTM1, TBX15, CLEC4G, ART1, PEX1, TSHR, CMPK2, TMBIM1, SAXO5,
B3GNT2, PIWIL3, LY6G6D, SLC39A12, LGALS7B, BNIP3, AZIN1, DRGX, CD79A, TMEM31, ASCL5, NMUR1, TMEM271, AJM1, FGF5, TRPV5, FLNC, TRPM8, RNF224, LHX6, OR12D3, GLRB, ASS1, CBLIF, C1QTNF9B,
IGSF22, RAB7B, TBC1D3I, MRPS17, TUBB4B, KLHL41, ANO3, NUTM2B, OR52E8, MUSK, OR5H2, AMPD1, CES4A, YTHDF2, TTC16, PCDHAC1, WEE1, FTSJ1, CLEC18C, CTRC, NALF2, SCML4, IL6ST, TRPV6, ARHGEF40,
PTGS2, LGR6, BIN2, TMC2, TPD52L3, CH25H, TRIM77, MYL5, DISP2, NPIPB8, HAS1, PRR4, SSMEM1, CEMP1, SEL1L2, DPPA3, CBR4, ALAS1, LOC122539214, SPATC1, CXCR5, IL33, C6orf163, DEMA1, SLC30A4,
PDK4, PRSS21, PAGE4, CFAP141, GFI1B, XPO6, SLC52A1, SLC22A24, BTNL2, IRF8, TRIM17, GBP6, C8orf74, EVI2A, SRSF10, HJV, HAS2, PTK6, SLC39A5, GRIN1, MYL10, DNAJC18, GJA10, RESP18, LRRC43,
DMP1, TXNDC8, BTNL8, UBQLNL, SIX3, PSMD8, LAMP3, C21orf140, CARD18, GCM1, CSRP3, CDC23, SMIM22, ITGBL1, NT5C1B, ZNF628, TMEM219, SCARF1, ST18, LOX, DNAH1, SLC5A1, C19orf85, ME1, MICOS13,
TNS4, IL36G, LOC114841035, CRYGS, TXNDC15, PIK3C2G, ABLIM3, IGSF23, HLA-DQA1, CYP4X1, PTGS1, DNAAF19, PDE1B, ECSCR, SLU7, KCNRG, OR52E5, ACER1, TMEM229A, TMIGD2
